# CRCGN010_HEPG2_24H:F16

Organism: Homo sapiens
Source: Harmonizome dataset Carcinogenome Chemical Perturbation Carcinogenicity Signatures
Set type: small molecule perturbation
Association: gene-small molecule perturbation associations by differential expression of gene following small molecule perturbation
Measurement: gene expression by L1000 assay

dimethylformamide 5.33 um perturbation at 24 h in HEPG2 (Carcinogenome)

Increased expression (47):
- PRKCH (protein kinase C eta)
- STIMATE (STIM activating enhancer)
- STAP2 (signal transducing adaptor family member 2)
- E2F2 (E2F transcription factor 2)
- RELB (RELB proto-oncogene, NF-kB subunit)
- UBQLN2 (ubiquilin 2)
- SNAP25 (synaptosome associated protein 25)
- TREM1 (triggering receptor expressed on myeloid cells 1)
- PFKL (phosphofructokinase, liver type)
- TIAM1 (TIAM Rac1 associated GEF 1)
- HEBP1 (heme binding protein 1)
- GSTZ1 (glutathione S-transferase zeta 1)
- H2BC12 (H2B clustered histone 12)
- ANO10 (anoctamin 10)
- DYRK3 (dual specificity tyrosine phosphorylation regulated kinase 3)
- KDM5A (lysine demethylase 5A)
- IKBKE (inhibitor of nuclear factor kappa B kinase subunit epsilon)
- SNX7 (sorting nexin 7)
- PWP2 (PWP2 small subunit processome component)
- TIPARP (TCDD inducible poly(ADP-ribose) polymerase)
- CYB561 (cytochrome b561)
- PADI2 (peptidyl arginine deiminase 2)
- LPAR2 (lysophosphatidic acid receptor 2)
- SRC (SRC proto-oncogene, non-receptor tyrosine kinase)
- TSPAN31 (tetraspanin 31)
- NUP133 (nucleoporin 133)
- UQCRQ (ubiquinol-cytochrome c reductase complex III subunit VII)
- CYP27B1 (cytochrome P450 family 27 subfamily B member 1)
- IKZF1 (IKAROS family zinc finger 1)
- RRS1 (regulator of ribosome synthesis 1)
- DYNLT3 (dynein light chain Tctex-type 3)
- IL1RAP (interleukin 1 receptor accessory protein)
- CHN1 (chimerin 1)
- GPATCH8 (G-patch domain containing 8)
- ACTL7A (actin like 7A)
- METTL1 (methyltransferase 1, tRNA methylguanosine)
- PCDH12 (protocadherin 12)
- TSPAN7 (tetraspanin 7)
- DIPK1A (divergent protein kinase domain 1A)
- PGLYRP4 (peptidoglycan recognition protein 4)
- VCAM1 (vascular cell adhesion molecule 1)
- PRDM1 (PR/SET domain 1)
- CCNF (cyclin F)
- EPHA3 (EPH receptor A3)
- OR2S2 (olfactory receptor family 2 subfamily S member 2)
- KLHL9 (kelch like family member 9)
- KRT38 (keratin 38)

Decreased expression (33):
TLR4, OXA1L, HSD17B11, LDHD, PCCB, ZNF586, WASHC4, ST6GALNAC2, HERPUD1, PLK1, CCNB2, PEG10, TXNRD1, TLCD3A, PPP2R5E, CPNE3, CD320, RALA, NR2F6, RNF167, NRIP1, ATXN2, ATAD2B, ITGB1BP1, OSBPL8,
PAFAH1B1, BCAR3, CCNH, ADI1, OSBPL11, SYNJ2BP, RBM15B, SYNRG
